Organism: Homo sapiens
Source: Harmonizome dataset CM4AI KOLF21J CRISPRi Gene Perturbation Atlas
Set type: gene perturbation
Association: gene-gene perturbation associations by differential expression of gene A following perturbation of gene B
Measurement: gene expression by RNA-seq

Increased expression (225):
CHI3L2, NHLRC1, TRPM8, PDCD1LG2, PKD1L1, SIRPG, KCNJ4, GJB3, ADRA1A, CRHR1, BARX1, PLET1, LTB, HID1, NLRP7, CFAP126, SUN3, MAP1LC3C, SLFN12L, LDLRAD2, BSX, LOXHD1, INHBB, ELF5, CD5,
RAX, NTRK2, TNFRSF6B, TXNDC8, SLC26A4, SLC6A2, CD1C, VTN, CD19, OR4F17, OR52H1, PCDHB6, TNNI2, FABP12, PTGS1, MYO1G, OR4D9, HMX3, OIT3, STEAP4, NWD1, HLA-DPA1, ADAMTSL5, UNC45B, ZNF467,
GPR151, DIRAS3, CCNB3, TYRP1, GPR20, OR52E8, REN, SPAG6, GPR6, SPMAP2L, TRPC7, PKD2L1, SMLR1, TMPRSS7, IFIT1B, SMPX, MYEOV, MYL10, LOC107986837, PNLIPRP1, ST6GALNAC2, CIBAR2, MUCL3, UBE2L5, SOFU1,
SPATA46, PLAAT4, TMEM275, HAO2, YIPF7, GATA6, LOC124906892, MROH5, CD79A, OR51B5, TEX101, PTGDR2, CFAP99, PCDHB11, RHOXF2, PCDHB14, FOXD2, MYH13, PGC, RNF183, TUBA4B, VCX3B, TSPO2, CELA2A, MS4A13,
FAM186A, C1QL2, MIA, ACTL8, TIGIT, SLITRK6, SLITRK1, COL22A1, TRPM5, ZBED6, OR2H1, PCDHGA2, LRRC38, LY6G5C, AGBL4, IFITM5, SLC34A3, LHB, SLC6A17, ABCA13, CALHM3, VAX2, PALMD, CH25H, DQX1,
ANKRD62, MAMDC4, S100Z, BPI, PDCD1, SLC32A1, WFDC6, FZD1, WDFY4, MUC13, IFNE, CYBB, DEFB136, KRTAP13-4, GPR150, SERPINB3, RBP4, GAS2L2, CNGB1, TPH1, LY6G6C, FOXS1, BTBD16, EIF4E1B, KRTAP5-2,
GNG8, SLC38A3, PF4V1, ADAM20, IL19, ANGPTL5, FBXO47, MMP12, FSHR, TBX1, IL9R, SCNN1B, NTN5, DND1, CACNG3, FRMPD1, PFKFB1, KDR, CCNL2, NUDT13, FAM194C, FRZB, SPDYE3, SMARCD1, PSMA2,
ZNF367, ZFPL1, ZNF180, PGBD5, ATF7, TOP2B, UBE2E1, GPR78, SPATA12, CLN5, MPHOSPH8, SAXO1, FBXO3, CC2D2A, LRRC66, GGN, PDCL2, MOG, KANSL2, REM2, CARD14, RAD51AP2, TZMP1, ZNF628, RAB5IF,
PLCXD2, NARS1, NDFIP1, TENT4A, PABPN1, PAK1, TTF1, KLHL20, ELAVL1, ZIC5, CMTM6, THSD7A, ARFIP1, ZNF143, RPF2, GRHL1, FAM204A, ZNF677, CA10, KIF1A, FYCO1, KLF10, VAPB, RTN1, DOC2A

Decreased expression (123):
- SULT1A2 (sulfotransferase family 1A member 2)
- MCOLN3 (mucolipin TRP cation channel 3)
- TMEM236 (transmembrane protein 236)
- DDX43 (DEAD-box helicase 43)
- SERPINB4 (serpin family B member 4)
- CATSPERT (catsper channel auxiliary subunit tau)
- FXYD2 (FXYD domain containing ion transport regulator 2)
- KCTD4 (potassium channel tetramerization domain containing 4)
- ALLC (allantoicase)
- RSPH1 (radial spoke head component 1)
- IL12A (interleukin 12A)
- HSPB2 (heat shock protein family B (small) member 2)
- NACA2 (nascent polypeptide associated complex subunit alpha 2)
- CLIC6 (CLIC family member 6)
- KCNS1 (potassium voltage-gated channel modifier subfamily S member 1)
- DGCR6 (DiGeorge syndrome critical region gene 6)
- ANKRD42-DT (ANKRD42 divergent transcript)
- C2orf80 (chromosome 2 open reading frame 80)
- PON1 (paraoxonase 1)
- OTOG (otogelin)
- SMTNL1 (smoothelin like 1)
- GPR137 (G protein-coupled receptor 137)
- GTSF1 (gametocyte specific factor 1)
- AWAT1 (acyl-CoA wax alcohol acyltransferase 1)
- IRF8 (interferon regulatory factor 8)
- KLHL36 (kelch like family member 36)
- ERAS (ES cell expressed Ras)
- PIGZ (phosphatidylinositol glycan anchor biosynthesis class Z (Gwada blood group))
- RP1L1 (RP1 like 1)
- SDR9C7 (short chain dehydrogenase/reductase family 9C member 7)
- KLF4 (KLF transcription factor 4)
- PHOX2A (paired like homeobox 2A)
- PHACTR4 (phosphatase and actin regulator 4)
- SIDT1 (SID1 transmembrane family member 1)
- CITED1 (Cbp/p300 interacting transactivator with ED-rich tail 1)
- PCDHGA1 (protocadherin gamma subfamily A, 1)
- MYH7B (myosin heavy chain 7B)
- IL21R (interleukin 21 receptor)
- MYLK2 (myosin light chain kinase 2)
- RPRD1B (regulation of nuclear pre-mRNA domain containing 1B)
- RSPO2 (R-spondin 2)
- ACVR2A (activin A receptor type 2A)
- PTGES3L (prostaglandin E synthase 3 like)
- CCDC124 (coiled-coil domain containing 124)
- TP53I11 (tumor protein p53 inducible protein 11)
- CEP72 (centrosomal protein 72)
- RNF115 (ring finger protein 115)
- PPEF1 (protein phosphatase with EF-hand domain 1)
- ARL10 (ARF like GTPase 10)
- ITGA6 (integrin subunit alpha 6)
- RGS6 (regulator of G protein signaling 6)
- BBS9 (Bardet-Biedl syndrome 9)
- CDK9 (cyclin dependent kinase 9)
- STARD10 (StAR related lipid transfer domain containing 10)
- HERC6 (HECT and RLD domain containing E3 ubiquitin protein ligase family member 6)
- ARL8A (ARF like GTPase 8A)
- GTF2H4 (general transcription factor IIH subunit 4)
- SLITRK5 (SLIT and NTRK like family member 5)
- LIPH (lipase H)
- CDC25C (cell division cycle 25C)
- LEF1 (lymphoid enhancer binding factor 1)
- EYS (EGF-like photoreceptor maintenance factor)
- POLR2G (RNA polymerase II subunit G)
- PHF1 (PHD finger protein 1)
- MEP1B (meprin A subunit beta)
- STAM (signal transducing adaptor molecule)
- FRMD1 (FERM domain containing 1)
- COL4A5 (collagen type IV alpha 5 chain)
- ZFHX2 (zinc finger homeobox 2)
- NAP1L1 (nucleosome assembly protein 1 like 1)
- WWC3 (WWC family member 3)
- CCKBR (cholecystokinin B receptor)
- DERL2 (derlin 2)
- SENP6 (SUMO specific peptidase 6)
- ACSS1 (acyl-CoA synthetase short chain family member 1)
- BTBD7 (BTB domain containing 7)
- OPA1 (OPA1 mitochondrial dynamin like GTPase)
- MEF2A (myocyte enhancer factor 2A)
- VRTN (vertebrae development associated)
- WNT4 (Wnt family member 4)
- ABCC3 (ATP binding cassette subfamily C member 3)
- NFKBIL1 (NFKB inhibitor like 1)
- AKT2 (AKT serine/threonine kinase 2)
- PRDX4 (peroxiredoxin 4)
- RGPD1 (RANBP2 like and GRIP domain containing 1)
- LYRM4 (LYR motif containing 4)
- TFPT (TCF3 fusion partner)
- ADGRL4 (adhesion G protein-coupled receptor L4)
- WRN (WRN RecQ like helicase)
- ACIN1 (apoptotic chromatin condensation inducer 1)
- SULT1C4 (sulfotransferase family 1C member 4)
- SLC25A51 (solute carrier family 25 member 51)
- PARS2 (prolyl-tRNA synthetase 2, mitochondrial)
- SHANK3 (SH3 and multiple ankyrin repeat domains 3)
- GCLM (glutamate-cysteine ligase modifier subunit)
- PPAT (phosphoribosyl pyrophosphate amidotransferase)
- INSYN2B (inhibitory synaptic factor family member 2B)
- DNAJC28 (DnaJ heat shock protein family (Hsp40) member C28)
- PGF (placental growth factor)
- RPL36A (ribosomal protein L36a)
- PYM1 (PYM1 exon junction complex associated factor)
- TSTD1 (thiosulfate sulfurtransferase like domain containing 1)
- SLC39A10 (solute carrier family 39 member 10)
- IL27RA (interleukin 27 receptor subunit alpha)
- CRCP (CGRP receptor component)
- NUP35 (nucleoporin 35)
- GAR1 (GAR1 ribonucleoprotein)
- APC (APC regulator of Wnt signaling pathway)
- CBX1 (chromobox 1)
- TPD52 (tumor protein D52)
- SCMH1 (Scm polycomb group protein homolog 1)
- FZD3 (frizzled class receptor 3)
- CKAP5 (cytoskeleton associated protein 5)
- SH3BGRL (SH3 domain binding glutamate rich protein like)
- KIAA1217 (KIAA1217)
- BLTP1 (bridge-like lipid transfer protein family member 1)
- CYFIP2 (cytoplasmic FMR1 interacting protein 2)
- ETV1 (ETS variant transcription factor 1)
- ZCCHC2 (zinc finger CCHC-type containing 2)
- GLA (galactosidase alpha)
- H2BC12 (H2B clustered histone 12)
- LRRC39 (leucine rich repeat containing 39)
- VPS45 (vacuolar protein sorting 45 homolog)

Gene list: DPH7
diphthamide biosynthesis 7. WDR85 is a WD repeat-containing protein that plays a role in the first step of diphthamide biosynthesis (Carette et al., 2009 [PubMed 19965467]).[supplied by OMIM, Feb 2010] (NCBI Entrez Gene Database, 92715)
